Organism: Homo sapiens
Source: Harmonizome dataset DeepCoverMOA Drug Mechanisms of Action
Set type: drug perturbation
Association: gene-small molecule associations by differential expression of gene following small molecule perturbation
Measurement: protein expression by mass spectrometry

High expression (99):
SLC25A39, MCOLN2, ALPK3, ZNF12, PMF1, BBS9, ZNF451, FAM117B, RNF115, CCDC91, DMWD, HFE, HGH1, KIF27, DCAF4, CDK18, KLC1, CDC25A, CCDC150, ATXN7L3, CHCHD4, PTMA, C1orf122, MT2A, RNF146,
WTIP, NFKBIA, CXXC5, E2F8, PAFAH1B2, UBTD1, SYN1, GLMP, ARHGEF17, AMACR, MYH15, VIM, TPM4, ARL16, PROSER3, YAP1, ZNF655, ARL2BP, SHROOM1, TTLL5, PET117, IL6ST, LAMC3, H3C1, ING4,
SCAND1, DERPC, RCHY1, PEX19, CLN8, AHI1, DMAC2L, DNAJC24, UQCRH, SZT2, DYNLT3, RELT, ENTR1, CCDC57, PWWP2B, SPC24, SNX33, PKD2, GLT8D2, GCH1, ZNF428, TNNI3K, RCN2, DMTN, BRWD3,
TPM1, KAT5, EPS8, ZNF57, DNAH6, UST, ZEB1, ZDHHC12, CRELD1, SPHK2, ANTKMT, ALPK1, HELQ, XIRP2, UBE2E2, TFAP2E, ST3GAL4, AKT1S1, SUPT7L, PMS1, CDX2, RPGR, MT1E, AFG1L

Low expression (99):
- ARG2 (arginase 2)
- SNX16 (sorting nexin 16)
- ENO1 (enolase 1)
- CFAP410 (cilia and flagella associated protein 410)
- PIP (prolactin induced protein)
- ZNF37A (zinc finger protein 37A)
- TEX15 (testis expressed 15, meiosis and synapsis associated)
- ROR1 (ROR family WNT receptor 1)
- MYH13 (myosin heavy chain 13)
- PLEKHA3 (pleckstrin homology domain containing A3)
- IFFO1 (intermediate filament family orphan 1)
- NAP1L1 (nucleosome assembly protein 1 like 1)
- SH3BGRL2 (SH3 domain binding glutamate rich protein like 2)
- HBB (hemoglobin subunit beta)
- CDKN1A (cyclin dependent kinase inhibitor 1A)
- CYP2U1 (cytochrome P450 family 2 subfamily U member 1)
- TRIAP1 (TP53 regulated inhibitor of apoptosis 1)
- ZNF729 (zinc finger protein 729)
- ZNF263 (zinc finger protein 263)
- TRAPPC6A (trafficking protein particle complex subunit 6A)
- TTYH2 (tweety family member 2)
- MIIP (migration and invasion inhibitory protein)
- ABTB3 (ankyrin repeat and BTB domain containing 3)
- RHOD (ras homolog family member D)
- GGT7 (gamma-glutamyltransferase 7)
- ZFP64 (ZFP64 zinc finger protein)
- DGAT1 (diacylglycerol O-acyltransferase 1)
- GANC (glucosidase alpha, neutral C)
- COP1 (COP1 E3 ubiquitin ligase)
- ARL15 (ARF like GTPase 15)
- TMEM39B (transmembrane protein 39B)
- HBA1 (hemoglobin subunit alpha 1)
- KCTD18 (potassium channel tetramerization domain containing 18)
- ENTPD7 (ectonucleoside triphosphate diphosphohydrolase 7)
- HAUS1 (HAUS augmin like complex subunit 1)
- MITD1 (microtubule interacting and trafficking domain containing 1)
- EPB41L5 (erythrocyte membrane protein band 4.1 like 5)
- C2CD3 (C2 domain containing 3 centriole elongation regulator)
- ELOVL6 (ELOVL fatty acid elongase 6)
- LENG9 (leukocyte receptor cluster member 9)
- TMEM38B (transmembrane protein 38B)
- MRPL50 (mitochondrial ribosomal protein L50)
- HYKK (hydroxylysine kinase)
- FYRD1 (FYRN and FYRC domains INO80 complex interactor 1)
- TFAP2A (transcription factor AP-2 alpha)
- FAN1 (FANCD2 and FANCI associated nuclease 1)
- IMPA2 (inositol monophosphatase 2)
- LRFN3 (leucine rich repeat and fibronectin type III domain containing 3)
- ANKEF1 (ankyrin repeat and EF-hand domain containing 1)
- ZSCAN5A (zinc finger and SCAN domain containing 5A)
- SPICE1 (spindle and centriole associated protein 1)
- GPBP1 (GC-rich promoter binding protein 1)
- PML (PML nuclear body scaffold)
- CEP120 (centrosomal protein 120)
- HAL (histidine ammonia-lyase)
- RTL8C (retrotransposon Gag like 8C)
- CPPED1 (calcineurin like phosphoesterase domain containing 1)
- TMEM94 (transmembrane protein 94)
- GPRASP2 (G protein-coupled receptor associated sorting protein 2)
- NF1 (neurofibromin 1)
- NR1D2 (nuclear receptor subfamily 1 group D member 2)
- RNF41 (ring finger protein 41)
- SDHAF4 (succinate dehydrogenase complex assembly factor 4)
- FAT2 (FAT atypical cadherin 2)
- KIZ (kizuna centrosomal protein)
- LMF1 (lipase maturation factor 1)
- ZCCHC17 (zinc finger CCHC-type containing 17)
- JARID2 (jumonji and AT-rich interaction domain containing 2)
- MDM2 (MDM2 proto-oncogene)
- ZFP36 (ZFP36 zinc finger CCCH-type)
- KPNA5 (karyopherin subunit alpha 5)
- RETREG1 (reticulophagy regulator 1)
- PRRG1 (proline rich and Gla domain 1)
- MSL3B (MSL complex subunit 3B)
- NKAPD1 (NKAP domain containing 1)
- TMOD2 (tropomodulin 2)
- MISO1 (mitochondrial inner membrane subdomain organizer 1)
- SGCE (sarcoglycan epsilon)
- ABTB2 (ankyrin repeat and BTB domain containing 2)
- SNX25 (sorting nexin 25)
- MAP3K11 (mitogen-activated protein kinase kinase kinase 11)
- TMEM184A (transmembrane protein 184A)
- ZNF485 (zinc finger protein 485)
- CRAT (carnitine O-acetyltransferase)
- C2orf42 (chromosome 2 open reading frame 42)
- MTRES1 (mitochondrial transcription rescue factor 1)
- IGFBP3 (insulin like growth factor binding protein 3)
- FN1 (fibronectin 1)
- BLTP1 (bridge-like lipid transfer protein family member 1)
- STARD3NL (STARD3 N-terminal like)
- ZDHHC2 (zDHHC palmitoyltransferase 2)
- TINAGL1 (tubulointerstitial nephritis antigen like 1)
- CASKIN1 (CASK interacting protein 1)
- ZNF200 (zinc finger protein 200)
- IRF7 (interferon regulatory factor 7)
- PLCB4 (phospholipase C beta 4)
- FBXO44 (F-box protein 44)
- FAS (Fas cell surface death receptor)
- CCT6B (chaperonin containing TCP1 subunit 6B)

Gene list: Macitentan
A member of the class of sulfamides in which the two amino groups of sulfonamide are substituted by 5-(4-bromophenyl)-6-{2-[(5-bromopyrimidin-2-yl)oxy]ethoxy}pyrimidin-4-yl and propyl groups. An orphan drug used for the treatment of pulmonary arterial hypertension. (Chemical Entities of Biological Interest Ontology, CHEBI_76607)
Link: https://pubchem.ncbi.nlm.nih.gov/compound/16004692
